CHRNA7
Homo sapiens, Enrichr library LINCS L1000 CRISPR KO Consensus Sigs

Set type: genes differentially expressed after knockdown, knockout, mutation or overexpression of the named gene
Resource: https://maayanlab.cloud/sigcom-lincs/#/Download

Up-regulated or higher (246):
ABCA8, ACYP1, ADCY3, ADD1, ADH1B, ADH1C, ADIRF, ADO, AGTR1, AKR7A2, ANKS1A, ANXA5, ARHGAP19, ARHGAP29, ASF1B, ATP1A1, BCHE, BDH1, BEX1, BEX3, BTBD3, C2CD5, C7, CA2, CALCA,
CASP2, CBR3, CCL8, CCND1, CCNF, CD36, CDC7, CDCA4, CDH11, CDH5, CDKN1B, CDKN2C, CFH, CGA, COL14A1, COL3A1, COLEC11, COQ8A, CPS1, CPT1A, CPVL, CRIP2, CTBP1, CXCL12, CXCL14,
DCXR, DDX39A, DDX3Y, DEGS1, DEPDC1, DHFR, DNAJA3, DPYSL2, DUT, EEF1A2, EGR2, EGR3, EIF1AY, EIF5A, ENPP2, EXPH5, FABP4, FANCG, FANCI, FANCL, FASN, FBLN5, FBXO5, FGFR3, FKBP1B,
FOXF1, FOXM1, FRZB, FTO, FXYD6, GAL, GAS1, GATM, GGCT, GINS1, GPAA1, GSTM3, GTSE1, GUCY1B1, HADH, HELLS, HMG20B, HMGB3, HMGN5, HOXC6, HS3ST1, HSD11B1, HSD17B2, ICMT, ID4,
IMPA2, INSIG1, ISL1, KANK2, KAZN, KCNE4, KDM5D, KIF18B, KIF20A, KLHL23, LAMP5, LANCL1, LBR, LDB2, LEPR, LIG1, LMNB1, LPCAT1, LPL, LY6E, MCM2, MDFIC, MELK, MFAP4, MFHAS1,
MGLL, MMP1, MSX1, MTHFD1, NANOG, NCAPD3, NDN, NEIL3, NEMP1, NES, NETO2, NID1, NLGN4X, NPY1R, NR2F1, NSD2, NTS, NUDT21, NUSAP1, OGN, OGT, OIP5, OLFM1, PBK, PCDH17,
PCGF3, PCK1, PCNA, PCOLCE, PCSK6, PDGFRL, PDLIM3, PDZD2, PDZK1, PER3, PIK3C2B, PLAGL1, PLAT, PLCB3, PLK1, POGLUT2, POLE2, PPA2, PPARG, PRC1, PRDX2, PRIM1, PRKAR2B, PRKCB, PRKD3,
PRR5L, PTCH1, PTGER3, PTGIS, PTPRN2, PXMP2, RAD51AP1, RAPGEF5, RASIP1, RBBP4, RBBP8, RBP1, REEP1, RET, RFC4, RMI1, RNASE1, RNF4, RPA3, RPS4Y1, RPS6KA5, RTN2, RUFY3, RUVBL1, SACS,
SCD, SCML1, SDC2, SEMA6A, SERPINA6, SFRP1, SKP2, SLBP, SLC20A1, SLC4A4, SLC75A1, SLIT2, SPARCL1, SPC25, SPON1, SPRY2, SRSF1, STAT5B, STMN2, SUB1, TAF9B, TCF21, TCFL5, TFDP1, TFF3,
TFPI, THY1, TMEM176B, TMEM47, TMSB15A, TMT1A, TNFAIP6, TNNT1, TOX3, TPBG, TRIM36, TSPAN13, TSPAN8, TUBGCP3, TWIST1, UBR7, UNG, VCAM1, VPS28, ZW10, ZWINT

Down-regulated or lower (243):
ABI1, ABLIM1, ACAA1, ADM, AIM2, ALDH1A1, ALDH2, ALOX5AP, ANKRD28, ANXA1, ARHGEF3, BAZ2B, BCL2A1, BIK, BTG2, CA12, CA8, CCL20, CCN2, CD14, CD163, CD19, CD3D, CD52, CD55,
CD74, CD79A, CD79B, CD9, CDKN1A, CEMIP, CFB, CHI3L1, CHIC2, CLEC2B, CORO1A, CRNN, CRYAB, CSGALNACT1, CSTA, CSTB, CTSB, CXADR, CXCL1, CXCL2, CXCL3, CXCL5, CXCL8, CYB5R1, CYBB,
CYP1B1, CYP24A1, DDIT3, DEPP1, DEPTOR, DKK1, DNAJB2, DNAJB9, DSP, ECM1, EIF5B, EMP1, ETHE1, EVI2A, FGFBP1, FHL2, FKBP11, FN1, FOSL2, FPR1, FSTL3, GADD45A, GADD45B, GALNT1, GALNT14,
GLRX, GPRC5A, GRN, HDAC9, HDDC2, HEBP2, HERC6, HMOX1, HOMER2, HSPA1A, HSPA6, HSPB1, IFI27, IFI44, IFIH1, IFIT1, IFIT3, IKBKE, IL1B, IL1RN, IL32, INHBA, INPP4B, IPO13, IRF6,
ISG15, ISG20, ITGA3, JAG1, JUNB, KLHL24, KRT13, KRT14, KRT15, KRT16, KRT5, KRT6A, KRT6B, KRT7, KRT81, KYNU, LAMB3, LAMC2, LBH, LCK, LCN2, LEF1, LHFPL2, LPAR6, LTF,
LY96, MAL, MBD2, MICAL2, MMP7, MS4A1, MT1X, MVP, MX1, MYH9, MYO5A, MZB1, NCF2, NEBL, NEDD9, NEU1, NRCAM, OAS2, OLFM4, P4HA2, PALLD, PARD3, PARP12, PAX5, PCP4,
PDE8B, PDZK1IP1, PEG10, PERP, PGGHG, PI3, PIK3IP1, PLAUR, PLCB1, PLIN3, PMAIP1, PMEPA1, POLD4, POU2AF1, PRAME, PRSS23, PSMB9, PTPRK, PXN, RBKS, RCBTB2, RELB, RFTN1, RGS10, RHBDF2,
RHCG, RHOB, RIOK3, ROBO1, RRAGD, RSL1D1, S100A11, S100A12, S100A2, S100A7, S100A8, S100A9, SAMD9, SAT1, SERPINA3, SERPINB2, SH3TC1, SLC12A6, SLC1A1, SLC2A5, SLC5A6, SLC6A14, SLC7A7, SLPI, SOD2,
SP100, SPRR1B, SPRR3, SSX1, STAT1, SVIL, TACSTD2, TCL1A, TGFA, TGFBI, TGM2, TIPARP, TM4SF1, TNFAIP3, TNFRSF11B, TNFRSF12A, TNFSF10, TNIP1, TPD52L1, TREM1, TRIM16, TRIM22, TRIM29, TXNDC9, UBE2L6,
UPK1B, UQCRH, VAMP8, VEGFA, VGLL4, VTCN1, WAC, YBX3, YME1L1, YPEL5, ZBED2, ZC3H12A, ZHX2, ZIC1, ZMAT3, ZNF185, ZNF430, ZNF91
